CPC012 VCAP 6H-BRD-K12621773-10.0
Homo sapiens, Enrichr library LINCS L1000 Chem Pert

Set type: genes differentially expressed after treatment with a drug or compound
Resource: https://clue.io/

Up-regulated or higher (17):
- CTNNA1 (catenin alpha 1)
- PVRIG (PVR related immunoglobulin domain containing)
- CALCB (calcitonin related polypeptide beta)
- AURKA (aurora kinase A)
- MLLT11 (MLLT11 transcription factor 7 cofactor)
- APOE (apolipoprotein E)
- ANKRA2 (ankyrin repeat family A member 2)
- CENPM (centromere protein M)
- KXD1 (KxDL motif containing 1)
- FBXO11 (F-box protein 11)
- ARRB2 (arrestin beta 2)
- ADCK2 (aarF domain containing kinase 2)
- BRD4 (bromodomain containing 4)
- DSCR4 (Down syndrome critical region 4)
- EIF5B (eukaryotic translation initiation factor 5B)
- HCG4 (HLA complex group 4)
- CCL19 (C-C motif chemokine ligand 19)

Down-regulated or lower (45):
REEP4 CDC14A DNMT1 CEP72 KCND3 ST8SIA3 LDLRAP1 ANP32A PPFIBP2 TCF12 ITGB5 RPA1 ABHD6 IL22RA1 TRPM3 STX1A PKLR IFT81 RREB1 DNTTIP2 SYNRG RADX TAF4 NPEPL1 MFNG
PGGT1B PPIA TANC2 NOX1 KRT16 ITGB6 LILRB3 AAK1 EIF4B HBB XK TALDO1 JUN PDE4DIP HTR2C HNRNPA3 TBC1D1 LHCGR CLCNKB IFNA14
